# benzamil-3635

Organism: Homo sapiens
Source: Harmonizome dataset CMAP Signatures of Differentially Expressed Genes for Small Molecules
Set type: small molecule perturbation
Association: gene-small molecule associations by differential expression of gene following small molecule perturbation
Measurement: gene expression by microarray

Increased expression (98):
APOC1 ATF3 ATP2B4 BDKRB2 BET1L BIRC3 BLTP1 CCL27 CCR2 CD22 CD80 CDHR2 CHAC1 CHRM3 CLBA1 CLEC1A CLIC2 CR1 CRKL CSF1 CYTH1 DDIT3 DDIT4 DGAT1 DNAJC4
DOC2B DUSP4 ECE1 EIF1AY EMILIN2 ERG ETAA1 ETV5 FGF22 FLOT1 FZD5 GADD45B HCAR3 ICAM1 IFI6 IL1RN IL6ST INHBE ITGA7 ITGB6 KCNMB1 KCNN1 KIR2DL1 KLF6 KLHL24
LOC157562 MAFF MBNL2 MCPH1 MON2 MR1 MTCL2 NFKBIL1 NIPAL3 NOTCH4 NR4A1 NUPR1 PBXIP1 PER1 PLEKHF1 PRB3 PRKCI PSG4 RB1 RBBP9 RND1 RNF32 SAMD4B SERHL2 SIGLEC7
SKIL SLC11A1 SLC12A3 SLC6A9 SLC7A1 SLC7A11 SRC STC1 STMN3 TIMP3 TM4SF1 TM4SF20 TNFRSF11B TRIB3 TSC22D2 VEGFA VLDLR WDR62 WHRN ZFAND5 ZNF304 ZXDB ZZEF1

Decreased expression (99):
- ADGRE1 (adhesion G protein-coupled receptor E1)
- ADGRG2 (adhesion G protein-coupled receptor G2)
- AKAP5 (A-kinase anchoring protein 5)
- ALPK1 (alpha kinase 1)
- ASIC3 (acid sensing ion channel subunit 3)
- ATG10 (autophagy related 10)
- ATP10D (ATPase phospholipid transporting 10D (putative))
- ATP6V0A4 (ATPase H+ transporting V0 subunit a4)
- BIRC7 (baculoviral IAP repeat containing 7)
- C5AR1 (complement C5a receptor 1)
- CCDC134 (coiled-coil domain containing 134)
- CD3D (CD3 delta subunit of T-cell receptor complex)
- CDK18 (cyclin dependent kinase 18)
- CDO1 (cysteine dioxygenase type 1)
- CEND1 (cell cycle exit and neuronal differentiation 1)
- CNPY4 (canopy FGF signaling regulator 4)
- CPA4 (carboxypeptidase A4)
- CPNE7 (copine 7)
- CXXC4 (CXXC finger protein 4)
- DAO (D-amino acid oxidase)
- DEPDC5 (DEP domain containing 5, GATOR1 subcomplex subunit)
- DGCR11 (DiGeorge syndrome critical region gene 11)
- DNASE1L3 (deoxyribonuclease 1L3)
- DOK2 (docking protein 2)
- EGF (epidermal growth factor)
- ETV7 (ETS variant transcription factor 7)
- EXO5 (exonuclease 5)
- FAM110B (family with sequence similarity 110 member B)
- FBXW12 (F-box and WD repeat domain containing 12)
- GABRR2 (gamma-aminobutyric acid type A receptor subunit rho2)
- GALR2 (galanin receptor 2)
- GGTLC1 (gamma-glutamyltransferase light chain 1)
- GLDC (glycine decarboxylase)
- GLRA1 (glycine receptor alpha 1)
- GNG3 (G protein subunit gamma 3)
- GPR176 (G protein-coupled receptor 176)
- H2BC14 (H2B clustered histone 14)
- HOXA4 (homeobox A4)
- HOXC8 (homeobox C8)
- HOXD11 (homeobox D11)
- HYAL1 (hyaluronidase 1)
- IFNA17 (interferon alpha 17)
- IHH (Indian hedgehog signaling molecule)
- IKBKE (inhibitor of nuclear factor kappa B kinase subunit epsilon)
- IL22 (interleukin 22)
- INO80D (INO80 complex subunit D)
- ITGA3 (integrin subunit alpha 3)
- JAM3 (junctional adhesion molecule 3)
- KCNN2 (potassium calcium-activated channel subfamily N member 2)
- KCNN4 (potassium calcium-activated channel subfamily N member 4)
- KCTD17 (potassium channel tetramerization domain containing 17)
- KLHL25 (kelch like family member 25)
- LOC729164
- LOXL3 (lysyl oxidase like 3)
- LY6G6C (lymphocyte antigen 6 family member G6C)
- LZTS3 (leucine zipper tumor suppressor family member 3)
- MOB3B (MOB kinase activator 3B)
- MYOZ3 (myozenin 3)
- NNAT (neuronatin)
- NPY4R (neuropeptide Y receptor Y4)
- NT5DC3 (5'-nucleotidase domain containing 3)
- NYNRIN (NYN domain and retroviral integrase containing)
- PHEX (phosphate regulating endopeptidase X-linked)
- PLCD1 (phospholipase C delta 1)
- PWAR5 (Prader Willi/Angelman region RNA 5)
- QPCT (glutaminyl-peptide cyclotransferase)
- RAB40AL (RAB40A like)
- RASSF2 (Ras association domain family member 2)
- REM1 (RRAD and GEM like GTPase 1)
- RNF126P1 (ring finger protein 126 pseudogene 1)
- SLC22A14 (solute carrier family 22 member 14)
- SLC7A7 (solute carrier family 7 member 7)
- SLCO2A1 (solute carrier organic anion transporter family member 2A1)
- SLN (sarcolipin)
- SPRR1B (small proline rich protein 1B)
- ST6GALNAC5 (ST6 N-acetylgalactosaminide alpha-2,6-sialyltransferase 5)
- STIM1 (stromal interaction molecule 1)
- SYNC (syncoilin, intermediate filament protein)
- TAOK1 (TAO kinase 1)
- TARP (TCR gamma alternate reading frame protein)
- TBKBP1 (TBK1 binding protein 1)
- TBL1Y (transducin beta like 1 Y-linked)
- TFDP3 (transcription factor Dp family member 3)
- TFF2 (trefoil factor 2)
- TGFBR3 (transforming growth factor beta receptor 3)
- TMEM53 (transmembrane protein 53)
- TMPRSS4 (transmembrane serine protease 4)
- TRAIP (TRAF interacting protein)
- TRDMT1 (tRNA aspartic acid methyltransferase 1)
- TRPM2 (transient receptor potential cation channel subfamily M member 2)
- TRPV6 (transient receptor potential cation channel subfamily V member 6)
- UBOX5 (U-box domain containing 5)
- VPS39 (VPS39 subunit of HOPS complex)
- VPS9D1 (VPS9 domain containing 1)
- ZFHX4 (zinc finger homeobox 4)
- ZNF219 (zinc finger protein 219)
- ZNF280A (zinc finger protein 280A)
- ZNF442 (zinc finger protein 442)
- ZNF747 (zinc finger protein 747)
